Organism: Homo sapiens
Source: Harmonizome dataset CM4AI KOLF21J CRISPRi Gene Perturbation Atlas
Set type: gene perturbation
Association: gene-gene perturbation associations by differential expression of gene A following perturbation of gene B
Measurement: gene expression by RNA-seq

Increased expression (258):
UBE2L5, ZPLD1, GPR12, EXOC3L1, ANO3, CFAP52, MYL10, GLRA3, C2CD4B, ARHGDIB, CER1, SYTL5, ACOX2, CLEC1B, RSPH10B2, SPINK6, RAB44, TNNI1, CNR2, IDO2, MEIG1, STARD6, ACP4, ULBP1, SETD7,
TINF2, ERAP2, TLR8, LVRN, SP5, FGF7, C10orf67, WFDC11, TBX3, EIF3CL, TEX35, CYP3A43, OSR2, SBSN, SLX1A, HEPN1, TAS2R46, ATP2B3, BANF2, GJD2, OR14A2, LPO, APOA5, VPREB3, RASAL3,
PITX3, GLP2R, ASGR2, PERM1, PDE7B, SLC5A1, FETUB, GFAP, SIGLEC1, GYPB, MFAP5, GSTM5, USP26, FOXA2, SLC35G6, IGFL2, SERPINA11, FBXL8, NXPH3, UNC13C, C8orf48, GPR21, OR5P3, WNT8B, MISP,
IL2RA, ATOH1, ATOH7, LGALS2, CPNE8-AS1, SLC35D3, COL15A1, OR51L1, RFPL3, SIX2, CFHR3, DRP2, PTGER1, MS4A15, GUCA1C, RGPD3, GLUD2, ANKRD2, CCL15, PHF24, MT4, C20orf144, DSC1, ST6GALNAC1, IL40,
GALR3, IFITM5, ALX4, TBC1D3L, RSPH10B, RSPH4A, C16orf78, CD53, HKDC1, F2RL2, SLC6A17, ZC3H12D, SCNN1B, GSTA3, NOTCH2NLB, H3C14, LRRC24, PDK4, LMX1A, LMX1B, ACP7, C11orf42, MOBP, LRRC25, H2BC3,
PSG8, HIGD2B, SPATA46, OTOP2, DERPC, NR5A1, GOLGA6A, WFDC1, IL21R, NTSR2, LGSN, TSPAN32, MAGEB17, SMIM22, KL, CLEC6A, CABP7, LRRC72, TBC1D28, CD80, TRPM8, NAT16, KCNJ16, GPBAR1, SUN3,
C9orf50, FRK, UTS2, ZNF366, PTGIR, ASB4, DGCR6, DUOX2, PROZ, FAM163A, MAP3K19, EMX2, C11orf97, C11orf91, EBF2, CCL27, KCNK3, RSAD2, GATA1, RBMXL2, XKR3, EDN3, NECAB2, LTB, MEIS2,
CTSO, RBM4, RABAC1, WDR73, TMEM248, ALDH1A1, NSL1, CCDC7, CAPN3, PHKA2, NPAS2, RASAL1, MYO1E, LYRM4, DYNC2I1, RNF185, DPF2, AZU1, UNC93A, PRB2, XKRX, WNT3A, LCN10, MEP1B, SLA,
HIGD1C, TRIM17, IDNK, RUNDC1, WDR3, CDH26, MEA1, SRBD1, PPP2R5A, TEN1, NUCB2, CAV1, GSDMB, CCR6, FAM167A, PABPC1L2B, GGT5, RPL19, STUM, GCH1, BNIP3, ARHGAP27, RAC1, ASPN, TTYH2,
BANF1, CDC123, RBBP7, ATP5PF, SOWAHC, GABRG2, DPCD, CEP41, SH3RF2, EIF3L, ACTG1, CBX2, OGT, TCF3, NAP1L4, REEP5, MAD2L1, ACTN2, PLAC1, NIT1, CHST1, ANKRD27, APCDD1, DHX36, SLC15A1,
HGH1, RPL41, RPL10, ZNF799, VDAC2, EGLN1, PTPN23, SLC27A2

Decreased expression (118):
- CR1 (complement C3b/C4b receptor 1 (Knops blood group))
- CCDC163 (CCDC163 homolog)
- ST8SIA3 (ST8 alpha-N-acetyl-neuraminide alpha-2,8-sialyltransferase 3)
- RGPD6 (RANBP2 like and GRIP domain containing 6)
- GRIN1 (glutamate ionotropic receptor NMDA type subunit 1)
- SPINK14 (serine peptidase inhibitor Kazal type 14 (putative))
- LRRK2 (leucine rich repeat kinase 2)
- RUNX3 (RUNX family transcription factor 3)
- VCX3B (variable charge X-linked 3B)
- MICAL2 (microtubule associated monooxygenase, calponin and LIM domain containing 2)
- RORC (RAR related orphan receptor C)
- GYPE (glycophorin E (MNS blood group))
- GSTT2 (glutathione S-transferase theta 2 (gene/pseudogene))
- CARNS1 (carnosine synthase 1)
- VTCN1 (V-set domain containing T cell activation inhibitor 1)
- DUXB (double homeobox B)
- DHX34 (DExH-box helicase 34)
- KCND3 (potassium voltage-gated channel subfamily D member 3)
- MSC (musculin)
- PDF (peptide deformylase, mitochondrial)
- SLC17A6 (solute carrier family 17 member 6)
- C17orf113 (chromosome 17 open reading frame 113)
- MEPE (matrix extracellular phosphoglycoprotein)
- CD164L2 (CD164 molecule like 2)
- KIF1C-AS1 (KIF1C antisense RNA 1)
- CFAP65 (cilia and flagella associated protein 65)
- LRRC3 (leucine rich repeat containing 3)
- TAPBPL (TAP binding protein like)
- TDRD6 (tudor domain containing 6)
- SPAM1 (sperm adhesion molecule 1)
- BZW1 (basic leucine zipper and W2 domains 1)
- HS3ST5 (heparan sulfate-glucosamine 3-sulfotransferase 5)
- PHKG1 (phosphorylase kinase catalytic subunit gamma 1)
- SRPK2 (SRSF protein kinase 2)
- GCN1 (GCN1 activator of EIF2AK4)
- UXT (ubiquitously expressed prefoldin like chaperone)
- ARSA (arylsulfatase A)
- ODAD4 (outer dynein arm docking complex subunit 4)
- TMEM140 (transmembrane protein 140)
- ADCY1 (adenylate cyclase 1)
- RHCE (Rh blood group CcEe antigens)
- TMC8 (transmembrane channel like 8)
- MROH6 (maestro heat like repeat family member 6)
- AKAP5 (A-kinase anchoring protein 5)
- GLIPR1 (GLI pathogenesis related 1)
- RGPD1 (RANBP2 like and GRIP domain containing 1)
- SLCO1B1 (solute carrier organic anion transporter family member 1B1)
- CD40 (CD40 molecule)
- PTBP2 (polypyrimidine tract binding protein 2)
- HYCC1 (hyccin PI4KA lipid kinase complex subunit 1)
- PTH2R (parathyroid hormone 2 receptor)
- CEP126 (centrosomal protein 126)
- LUC7L2 (LUC7 like 2, pre-mRNA splicing factor)
- RASSF9 (Ras association domain family member 9)
- LMO7 (LIM domain 7)
- ZNF385B (zinc finger protein 385B)
- OSBPL3 (oxysterol binding protein like 3)
- KAT6A (lysine acetyltransferase 6A)
- ZNF587 (zinc finger protein 587)
- GPT2 (glutamic--pyruvic transaminase 2)
- JOSD1 (Josephin domain containing 1)
- CSTF2T (cleavage stimulation factor subunit 2 tau variant)
- INHA (inhibin subunit alpha)
- BRINP2 (BMP/retinoic acid inducible neural specific 2)
- IQCC (IQ motif containing C)
- PPP1R3C (protein phosphatase 1 regulatory subunit 3C)
- FLNC (filamin C)
- MAGEL2 (MAGE family member L2)
- CASP6 (caspase 6)
- TESMIN (testis expressed metallothionein like protein)
- ACER3 (alkaline ceramidase 3)
- FCGR2A (Fc gamma receptor IIa)
- CCDC194 (coiled-coil domain containing 194)
- ABI3 (ABI family member 3)
- BCAS1 (brain enriched myelin associated protein 1)
- HTR3E (5-hydroxytryptamine receptor 3E)
- HYI (hydroxypyruvate isomerase (putative))
- CCNE1 (cyclin E1)
- ZNF304 (zinc finger protein 304)
- INSYN2A (inhibitory synaptic factor 2A)
- HAUS1 (HAUS augmin like complex subunit 1)
- UGT8 (UDP glycosyltransferase 8)
- LPCAT3 (lysophosphatidylcholine acyltransferase 3)
- KLHL5 (kelch like family member 5)
- YIPF1 (Yip1 domain family member 1)
- FANCC (FA complementation group C)
- NUTM1 (NUT midline carcinoma family member 1)
- CCDC22 (CCC complex scaffolding subunit CCDC22)
- ANGPT1 (angiopoietin 1)
- CFAP210 (cilia and flagella associated protein 210)
- HSD17B8 (hydroxysteroid 17-beta dehydrogenase 8)
- PLEKHM2 (pleckstrin homology and RUN domain containing M2)
- SDK2 (sidekick cell adhesion molecule 2)
- LRFN4 (leucine rich repeat and fibronectin type III domain containing 4)
- NEIL1 (nei like DNA glycosylase 1)
- VANGL1 (VANGL planar cell polarity protein 1)
- ZNF45 (zinc finger protein 45)
- NHERF1 (NHERF family PDZ scaffold protein 1)
- CETN2 (centrin 2)
- DDAH2 (DDAH family member 2, ADMA-independent)
- CHDH (choline dehydrogenase)
- TMPO (thymopoietin)
- PLEKHG4B (pleckstrin homology and RhoGEF domain containing G4B)
- SEPTIN1 (septin 1)
- ICA1 (islet cell autoantigen 1)
- WDTC1 (WD and tetratricopeptide repeats 1)
- UBE2E3 (ubiquitin conjugating enzyme E2 E3)
- ZNF516 (zinc finger protein 516)
- C1orf116 (chromosome 1 open reading frame 116)
- HPS1 (HPS1 biogenesis of lysosomal organelles complex 3 subunit 1)
- PELI2 (pellino E3 ubiquitin protein ligase family member 2)
- MEGF10-DT (MEGF10 divergent transcript)
- PVR (PVR cell adhesion molecule)
- DNAH9 (dynein axonemal heavy chain 9)
- BLTP3A (bridge-like lipid transfer protein family member 3A)
- WIPF2 (WAS/WASL interacting protein family member 2)
- PLAAT3 (phospholipase A and acyltransferase 3)
- TUBB4A (tubulin beta 4A class IVa)

Set: RASD1
RAS, dexamethasone-induced 1. This gene encodes a member of the Ras superfamily of small GTPases and is induced by dexamethasone. The encoded protein is an activator of G-protein signaling and acts as a direct nucleotide exchange factor for Gi-Go proteins. This protein interacts with the neuronal nitric oxide adaptor protein CAPON, and a nuclear adaptor protein FE65, which interacts with the Alzheimer's disease amyloid precursor protein. This gene may play a role in dexamethasone-induced alterations in cell morphology, growth and cell-extracellular matrix interactions. Epigenetic inactivation of this gene is closely correlated with resistance to dexamethasone in multiple myeloma cells. Alternatively spliced transcript variants encoding different isoforms have been found for this gene.[provided by RefSeq, Sep 2011] (NCBI Entrez Gene Database, 51655)
